Organism: Homo sapiens
Source: Enrichr library LINCS L1000 Chem Pert
Set type: genes differentially expressed after treatment with a drug or compound
Resource: https://clue.io/

Up-regulated or higher (63):
ABCE1 AGER ALCAM AMD1 ANKRA2 ANXA11 AP2B1 APOA1 APOE ASCL1 ATXN2L CALM1 CCR9 CD81 CDC16 CDC20 CDH6 CDKL3 CLN3 CRAT CTNNA1 DDX3X DECR2 DICER1 DNASE1L2
DTX2 EP300 EPN2 EPRS1 ERBB2 ERC2 FLAD1 FOLH1 FZD7 GP9 GRK6 GRM1 H2AC4 H3C8 HADHA HNF4A HUNK HUS1 IL21R JAG1 KCND3 KCNK7 KDM5B KNL1 KPNA6
MBD3 MICOS10P1 MOG OSGIN1 P2RY13 PKP3 PLEKHH3 PLS1 PTPRC RPL18 SMG7-AS1 SPPL2B TRAM2

Down-regulated or lower (47):
- ATXN7L1 (ataxin 7 like 1)
- COMT (catechol-O-methyltransferase)
- IFNA2 (interferon alpha 2)
- MAP1A (microtubule associated protein 1A)
- NOS3 (nitric oxide synthase 3)
- RPN1 (ribophorin I)
- PSMD10 (proteasome 26S subunit, non-ATPase 10)
- G3BP1 (G3BP stress granule assembly factor 1)
- FAM149B1 (family with sequence similarity 149 member B1)
- GPR25 (G protein-coupled receptor 25)
- FAM153A (family with sequence similarity 153 member A)
- DEFB1 (defensin beta 1)
- HEBP2 (heme binding protein 2)
- GOSR1 (golgi SNAP receptor complex member 1)
- DDR1 (discoidin domain receptor tyrosine kinase 1)
- AOX1 (aldehyde oxidase 1)
- TBC1D9 (TBC1 domain family member 9)
- BCR (BCR activator of RhoGEF and GTPase)
- OXCT1 (3-oxoacid CoA-transferase 1)
- DAXX (death domain associated protein)
- ABCA4 (ATP binding cassette subfamily A member 4)
- HOXB8 (homeobox B8)
- ITGB5 (integrin subunit beta 5)
- SPAG7 (sperm associated antigen 7)
- PLCB3 (phospholipase C beta 3)
- TFDP1 (transcription factor Dp-1)
- NPRL2 (NPR2 like, GATOR1 complex subunit)
- DKC1 (dyskerin pseudouridine synthase 1)
- CLDN7 (claudin 7)
- MAP3K3 (mitogen-activated protein kinase kinase kinase 3)
- CEP57 (centrosomal protein 57)
- DNAH6 (dynein axonemal heavy chain 6)
- EI24 (EI24 autophagy associated transmembrane protein)
- ABCA5 (ATP binding cassette subfamily A member 5)
- NPC1 (NPC intracellular cholesterol transporter 1)
- VAT1 (vesicle amine transport 1)
- ATP5MJ (ATP synthase membrane subunit j)
- EPS8L2 (EPS8 signaling adaptor L2)
- ASB1 (ankyrin repeat and SOCS box containing 1)
- HROB (homologous recombination factor with OB-fold)
- SMNDC1 (survival motor neuron domain containing 1)
- LHX1 (LIM homeobox 1)
- KRT34 (keratin 34)
- CLIP1 (CAP-Gly domain containing linker protein 1)
- PIK3R3 (phosphoinositide-3-kinase regulatory subunit 3)
- LPGAT1 (lysophosphatidylglycerol acyltransferase 1)
- PRUNE1 (prune exopolyphosphatase 1)

Gene list: CPC006 HT29 24H-teniposide-1.25
